GSE77178_6_v_3_ccnd1_mouse
Mus musculus (genes given as human orthologs), Harmonizome dataset RummaGEO Gene Perturbation Signatures

(+ex) replicate strain c56bl/6 gender male age 18 months activity exercise ccnd1 wt skeletal muscle stem cells vs (ko) replicate strain c56bl/6 gender male age 3 months activity exercise ccnd1 ko skeletal muscle stem cells (RummaGEO, )

Study: GSE77178
Link: https://rummageo.com/term-search?q=GSE77178
Set type: gene perturbation
Association: gene-gene perturbation associations by differential expression of genes across RNA-seq samples from NCBI GEO
Measurement: gene expression by RNA-seq

Increased expression (1121):
ABCA1, ABHD13, ABHD17B, ABHD17C, ABLIM1, ACBD3, ACBD6, ACSF2, ACTR5, ACVR1, ACVR2A, ADAM12, ADAM15, ADAMTS2, ADCY4, ADGRA3, ADGRF5, ADGRL2, ADIPOR1, ADNP, ADRA1B, ADRA1D, ADRA2A, ADRB1, AEBP1,
AEBP2, AFAP1L2, AFDN, AFG2B, AGAP1, AGAP3, AGFG1, AGGF1, AGPAT3, AGPS, AHCYL1, AHCYL2, AHR, AJAP1, AKIRIN2, AKT1, ALKBH5, ALYREF, AMFR, AMIGO2, ANKIB1, ANKRD11, ANKRD13A, ANKRD13B, ANKRD40,
ANO8, ANP32B, AOC3, AP2A2, APBA1, APP, AQP1, ARB2A, ARF5, ARF6, ARGLU1, ARHGAP23, ARHGAP27, ARHGAP31, ARIH1, ARL2BP, ARL5A, ARL8A, ARRDC4, ASAP1, ASAP2, ASF1A, ATG3, ATOX1, ATP2A2,
ATP5ME, ATP5MJ, ATP5MK, ATP8B1, ATP8B2, ATP9A, ATXN2L, AXIN1, B3GNT2, B4GALT2, B4GALT5, BAG1, BAHD1, BBC3, BCL7C, BLOC1S4, BMI1, BMP2K, BMP6, BOD1, BOLA2B, BPNT2, BRAP, BTAF1, BTBD1,
BTBD2, BTG1, BTG3, BUD31, C11orf96, C1GALT1, C1orf198, C1QTNF4, C5orf24, CAAP1, CAB39, CABLES2, CACNA1A, CACUL1, CADPS2, CAMK2N2, CAMSAP2, CARM1, CARNMT1, CASC3, CCDC102A, CCDC117, CCDC3, CCDC71L, CCM2L,
CCNI, CCNY, CCNYL1, CCSER1, CD74, CDC34, CDC73, CDK13, CDK16, CDK2AP1, CDK5R1, CDK9, CDKN1A, CDKN1C, CDR2L, CDS2, CEBPA, CEBPB, CEBPD, CEBPG, CEMIP2, CENPV, CEP104, CEP170B, CEP85L,
CERK, CHD1, CHIC2, CHKA, CHPF, CHST15, CHST2, CHSY1, CHSY3, CITED2, CKAP4, CLINT1, CLIP2, CLPTM1L, CLSTN1, CLTB, CLUH, CMAS, CMIP, CNKSR3, CNOT11, CNTLN, COL12A1, COL3A1, COL5A3,
COL6A3, COLGALT1, COQ2, COX6B1, COX6C, COX7A2, COX7B, CPE, CPEB2, CPOX, CREBZF, CRIP1, CRK, CRLF1, CRLS1, CROCC, CRTAP, CRY1, CSGALNACT2, CSNK1E, CSNK1G2, CSNK1G3, CSPG4, CSRP1, CSTB,
CTBP1, CTDNEP1, CTDP1, CTF1, CTNNBIP1, CTTNBP2NL, CUL3, CX3CL1, CYRIB, DACT3, DAPK3, DAZAP1, DBI, DCAF10, DCUN1D5, DDIT4L, DENND2A, DENND3, DENND5A, DENND6A, DESI2, DEXI, DGKD, DGKZ, DHRS9,
DIP2A, DIPK2A, DIS3, DLG1, DLGAP4, DLK1, DMWD, DNAAF5, DNAJC21, DNAJC25, DNTTIP1, DOK4, DPP8, DPY19L1, DRAP1, DTNB, DTNBP1, DTX1, DUSP2, DUSP4, DUSP5, DUSP7, DVL1, DYSF, ECE1,
EDEM1, EEIG2, EFHD2, EFNB1, EGLN1, EGR4, EHD1, EI24, EID1, EID2, EIF5A, ELAVL1, ELF1, ELL2, ELOB, EML1, EML4, ENDOD1, ENDOG, ENHO, ENPEP, ENTR1, ENTREP1, EPB41L1, EPHB4,
EPN1, EPOP, EPS8, ERLN, ERRFI1, ESYT2, ETNK1, EVI5, EVL, EXT1, F7, FABP4, FAF1, FAM117B, FAM168B, FAM171A2, FAM20C, FAM219A, FAM241A, FAM43A, FAM89B, FAM91A1, FANCF, FARP1, FBL,
FBRSL1, FBXL14, FBXL17, FBXL7, FBXO28, FBXO33, FBXO4, FBXO45, FBXW11, FBXW8, FEM1B, FGF16, FGFRL1, FLNB, FLT1, FMNL3, FMR1, FNDC10, FOSL1, FOXC1, FOXC2, FOXD1, FOXK2, FOXM1, FOXQ1,
FRAT2, FURIN, FXR2, FYN, FZD8, GALNT1, GALNT10, GALNT2, GAR1, GATAD2A, GCLC, GCLM, GDF7, GDPD3, GET4, GID4, GIT1, GLRX5, GLS, GLUD1, GNA12, GNAI1, GNAI2, GNAS, GNB1,
GNG4, GNG5, GNS, GOLPH3, GOPC, GPATCH3, GPR153, GPR27, GPR4, GPRIN1, GRAMD4, GRB2, GRB7, GRIK5, GRIN2D, GRK2, GRK6, GRM4, GSK3A, GSPT1, GSR, GTPBP1, GUCY1A1, GXYLT1, H1-10,
HABP4, HCCS, HCN2, HCRTR1, HDAC2, HDGF, HDGFL3, HECA, HEG1, HERPUD2, HGSNAT, HIC1, HIF1A, HLX, HNRNPAB, HNRNPD, HNRNPL, HNRNPU, HOMER1, HOXD8, HRAS, HS2ST1, HS3ST1, HS6ST1, HS6ST3,
HTRA1, ICMT, ID4, IER5, IER5L, IGFBP3, IGFBP7, IL13RA1, IL17D, ILRUN, IMPDH1, INAFM1, ING2, INHBB, INO80B, INPP5A, INTS15, IPMK, IPO9, IRAK1, IRF2BP1, IRF2BP2, IRX3, ISG20L2, ISOC1,
ITGA3, ITGA6, ITGAV, ITGB5, ITPKB, ITSN2, JAG2, JAK2, JAK3, JAM2, JDP2, JOSD1, JPH2, JUND, KANSL2, KCMF1, KCNG2, KCNJ4, KCTD2, KCTD3, KCTD5, KCTD6, KDM1A, KDM4B, KDR,
KHDRBS3, KHSRP, KIAA0930, KIAA1671, KIAA2013, KIF13A, KIF1B, KIF5C, KIFBP, KIFC3, KLF3, KLHDC10, KLHDC2, KLHL2, KLHL21, KMT2D, KMT5A, KPNA4, KRAS, LACTB, LAMP1, LARP1, LARP1B, LATS2, LEMD2,
LEMD3, LMO1, LPCAT1, LRFN4, LRIG3, LRMDA, LRP10, LRP3, LRRC32, LRRC47, LRRC59, LRRC8B, LSM14A, LTBP4, LUZP1, LYSET, MACO1, MACROH2A1, MAFA, MAFB, MAFF, MAGI3, MAN1A1, MAN1A2, MAN1B1,
MAN1C1, MAP1LC3A, MAP2K2, MAP3K10, MAP3K20, MAP3K3, MAP3K5, MAP3K7, MAP4K5, MAP7D1, MAPK1, MAPKAPK2, MAPKAPK5, MARCHF5, MARCHF8, MARCKS, MARCKSL1, MARK1, MARK3, MARK4, MARVELD1, MASP2, MAST2, MAZ, MBD2,
MCAT, MCL1, MCUR1, ME1, MED14, MEF2A, MEFV, METRNL, MEX3C, MEX3D, MFHAS1, MFSD6, MGAT4B, MICALL1, MICALL2, MICOS10, MICU2, MINDY2, MLLT1, MMP12, MMP14, MMP15, MOCS3, MOGS, MORC2,
MOSMO, MPRIP, MRPS30, MRS2, MSANTD2, MSC, MTA1, MTCH1, MTCL2, MTHFD2L, MTMR3, MTRF1L, MXRA7, MYH11, MYH7B, MYL9, NAA30, NAB1, NACC1, NAF1, NBL1, NCK2, NCKAP1, NCOR2, NDFIP2,
NDRG1, NDST2, NDUFA1, NDUFA2, NDUFA3, NDUFB1, NECTIN3, NETO2, NEU2, NFIL3, NFIX, NFXL1, NGEF, NIBAN2, NIPA1, NKD1, NOC2L, NOP10, NOP9, NOS3, NOTCH4, NPAS2, NPLOC4, NPTXR, NR2F6,
NRIP1, NRTN, NSMAF, NSMCE4A, NT5DC2, NT5DC3, NTN4, NUDT3, NUMBL, NUS1, NXPH4, OAF, OBSL1, OCEL1, OLFM1, ORAI1, OSBP, OSBPL8, OTOA, OTUD1, OTUD3, OTUD5, OTULIN, OXR1, OXTR,
P3H3, PABPC1L2B, PABPN1, PACS1, PAK1, PALS2, PANK2, PARD3B, PARP12, PAWR, PBX3, PCBP1, PCDH1, PCDH7, PCGF6, PDCD7, PDZD8, PEAK1, PECAM1, PEDS1, PELI1, PET117, PEX6, PGRMC2, PHACTR2,
PHC2, PHF1, PHF10, PHLPP1, PI4K2A, PIK3CB, PINK1, PIP4K2A, PIP4P1, PITHD1, PITPNA, PKD2, PKDCC, PKN1, PKN2, PLA2G12A, PLAC9, PLEKHA3, PLEKHA6, PLEKHA8, PLEKHF2, PLEKHG3, PLEKHH3, PLEKHM2, PLPP6,
PLVAP, PLXNA1, PLXNA4, PMEPA1, PNRC1, PODXL, PODXL2, POFUT4, POGLUT3, POLR2M, POMGNT1, POSTN, POU3F1, PPFIA1, PPM1A, PPM1B, PPM1D, PPM1M, PPP1R12C, PPP1R13B, PPP1R14B, PPP1R37, PPP2CA, PPP2CB, PPP2R2D,
PPP2R5A, PPP3CA, PPP4R1, PPP4R3A, PPP6R1, PPTC7, PRDM4, PREX1, PRKACA, PRKAR2A, PRKCB, PRKCH, PRKCI, PRKD1, PRRX2, PRSS23, PSIP1, PTGES2, PTH1R, PTK2, PTMS, PTOV1, PTP4A1, PTP4A3, PTPMT1,
PTPN9, PTPRA, PTPRE, PTPRM, PTPRS, PTX3, PXK, PXN, RAB10, RAB11FIP3, RAB11FIP5, RAB12, RAB21, RAB22A, RAB24, RAB2A, RAB3IP, RAB43, RAB5A, RAB5IF, RAC1, RAD23B, RAD51AP2, RALA, RALGAPA1,
RALGDS, RAMP2, RAP1B, RAPGEF1, RAPGEF2, RASA1, RASD2, RASGRF2, RASIP1, RASSF10, RASSF3, RB1, RBM15B, RBM17, RBMS1, RBPMS, RCBTB1, RCC1L, RCC2, RCOR1, RELA, REPS1, RETREG2, RFLNB, RFNG,
RFXAP, RGMB, RHBDL3, RHOA, RHOBTB3, RHOQ, RIOX1, RNASEK, RNF10, RNF103, RNF11, RNF111, RNF126, RNF128, RNF130, RNF145, RNF149, RNF166, RNF168, RNF187, RNF217, RNF220, ROCK1, ROCK2, ROMO1,
RPL36AL, RPS27L, RPS6KA1, RPS6KA2, RRAGC, RRAS2, RRS1, RTN4, RTN4RL2, RUFY1, RUFY3, RUSC2, RXRA, RXRB, RYK, S100A4, S1PR1, SAMD1, SAMD4B, SAP30, SAP30L, SART1, SAV1, SBF1, SBF2,
SBK1, SCAF4, SCAND1, SCLT1, SCX, SDC3, SDHAF1, SEC63, SELENON, SELENOO, SEM1, SEMA3F, SEMA6B, SEMA6C, SENP2, SENP6, SERTAD4, SFPQ, SFRP1, SGPP1, SH2B2, SH2B3, SH3BP4, SH3GL3, SHB,
SHC2, SHE, SHF, SHISA2, SIAH1, SIAH2, SIDT2, SIK3, SIM2, SIPA1L2, SKI, SLAIN2, SLC12A2, SLC12A7, SLC15A4, SLC16A1, SLC1A5, SLC22A23, SLC25A28, SLC25A33, SLC30A1, SLC30A4, SLC30A9, SLC35A3, SLC35E1,
SLC44A1, SLC45A4, SLC49A4, SLC7A5, SLCO3A1, SLK, SLMAP, SMAD1, SMAD4, SMAD6, SMAD7, SMAP1, SMAP2, SMARCA5, SMARCD2, SMARCD3, SMIM19, SMO, SMTN, SMURF1, SMYD2, SNIP1, SNRNP70, SNRPF, SNTB1,
SNX18, SNX25, SNX9, SOBP, SOCS1, SOCS5, SORT1, SOX12, SOX13, SOX17, SOX21, SOX4, SOX7, SOX9, SPAG9, SPATS2, SPG7, SPINDOC, SPINT1, SPNS2, SPPL3, SPRED1, SPRED2, SPRY2, SQSTM1,
SRC, SRM, SRRD, SRSF1, SRSF2, SRSF4, SRSF9, SRXN1, SSBP3, ST7, STARD10, STIM2, STIMATE, STK39, STK40, STRN3, STRN4, STX2, STXBP5, SUDS3, SUV39H2, SUZ12, SYMPK, SYN2, SYNJ2,
SYNM, SYNPO, TADA2B, TAF10, TAF4B, TAF5, TAF5L, TAMALIN, TAPT1, TBC1D1, TBC1D10B, TBC1D12, TBC1D30, TBX1, TBX2, TCF15, TCF7, TCF7L1, TDRD7, TENT4A, TESC, TESK1, TFDP1, TGFB1, TGFB2,
TGFBR2, TGM2, THBD, THBS1, TIE1, TIGD5, TIMM29, TIMM8B, TIMP2, TLCD4, TLE4, TLE5, TLNRD1, TM7SF3, TM9SF3, TMCC3, TMED2, TMED7, TMEM158, TMEM160, TMEM165, TMEM184B, TMEM200B, TMEM238, TMEM248,
TMEM254, TMEM271, TMEM64, TMEM65, TMPO, TMSB10, TMTC1, TNFAIP2, TNKS2, TNRC18, TNS3, TOMM6, TOP2B, TOX2, TP53I11, TP53RK, TPBG, TPI1, TPRG1L, TRABD2B, TRAF4, TRAK1, TRAPPC10, TRAPPC14, TRIM24,
TRIM27, TRIM3, TRIM44, TRIM47, TRIM62, TRIM8, TRMT61A, TRPC3, TSC22D2, TSPAN5, TSPYL5, TTC19, TTC7A, TTC7B, TTC9, TTLL11, TXNDC11, TXNDC5, TXNRD1, TYSND1, U2AF2, UAP1, UBAC1, UBE2J2, UBE2M,
UBE2O, UBE2Q1, UBE2Q2, UBE2R2, UBE2Z, UBQLN1, UBR5, UBXN2A, UGCG, UHMK1, UNC13B, UPF1, UQCR10, UQCR11, URI1, USP1, USP12, USP25, USP48, USP7, UVRAG, VAPA, VASN, VEGFA, VEGFC,
VGLL2, VKORC1L1, VPS37B, WAC, WAPL, WHAMM, WHRN, WNT11, WNT4, WSB2, WTIP, WWC2, XYLT1, YAF2, YARS2, YBX1, YBX3, YES1, YIPF4, YRDC, YTHDC1, YTHDC2, YTHDF1, YWHAB, YWHAH,
ZBTB46, ZC3H14, ZCCHC2, ZDHHC18, ZDHHC2, ZDHHC7, ZDHHC9, ZFAND5, ZFP36L2, ZFPM1, ZFTA, ZNF513, ZNF622, ZNF703, ZNF746, ZNF771, ZNF777, ZNF787, ZNRF1, ZNRF2, ZXDC

Decreased expression (290):
SWT1, MAN2B2, CAMK2G, USE1, MSI2, CBX1, SLC25A17, SLC38A4, MIIP, IL11RA, EEF1A1, KCNMB3, RPSA, CFAP20, CYP19A1, PCNP, ICOSLG, NFIA, SIRT2, RPL6, CSNK1G1, BRDT, ZNF277, RPS5, PHLPP2,
NFIB, C1orf216, TCP11, NPPC, FRAT1, COPS2, CLN3, RFX2, TUBB4A, PFAS, ACADVL, GMEB1, HSPD1, HDAC11, RPL15, PAX3, PA2G4, ZBTB20, RPL8, TTYH2, TST, XIAP, ZNF146, EEF1B2, CPAP,
MGARP, SPAG1, NIPBL, CNPY4, ADAMTS15, ATG4C, RPL22, TRMT1, MC1R, TTYH1, EIF3I, RPS3A, MTERF4, EIF4B, RAD50, DHTKD1, SNAP23, RPS27A, NMT2, NKIRAS1, IKZF2, EEF1D, CEP68, UBE2T, GP1BA,
HACL2, EEF2, SMIM7, MYG1, TUBA1A, HMGCS1, DUSP3, ENC1, COX7A2L, HSP90AB1, D2HGDH, OXA1L, MAPK8, SEPTIN2, GDI2, EEF1G, CDKL5, ZFHX4, CCDC30, YME1L1, GTF2H4, PIBF1, SLC22A3, TP53, BAG3,
METTL23, TADA2A, R3HDM1, RAI2, RAD9B, ZFYVE1, MAD1L1, BRAT1, LSMEM1, RTL1, KCNN3, TLCD3B, FSTL1, ZC3H11A, RHOH, BABAM2, CCND1, MAPK10, TMEM250, DUSP16, FILIP1L, DNHD1, PLAU, GATAD2B, ITFG2,
CPSF7, SOCS7, GPBAR1, PKD1L3, RPL5, PUM2, RPS6, SMC6, TK1, APH1A, ZSCAN26, EIF3H, SYDE1, TMEFF2, WIPF2, ARMCX2, ASAH2, SLX1A, CNBD2, RPLP0, CDC26, STX19, RBPJL, HDX, EHD2,
ECHS1, THG1L, SOX11, CTIF, OAT, PROCA1, ZCCHC7, USP34, RBMS2, PSMD5, CNNM4, TRIM56, PGM5, RPL14, HSF2, LDLRAD2, ATL3, NCOA7, SSH3, TULP3, SRP72, TNRC6B, RPS4X, PPM1K, RPL4,
CCDC62, BRD3, PARP2, DPYSL2, XNDC1N, RPS9, RPL3, CCDC138, DELE1, GDI1, RAB5B, INO80D, AP2M1, THOC6, IGIP, NRAS, PLP2, SLC25A4, CNTNAP1, PIAS3, EIF3E, BPTF, ANKRD1, CCDC163, ADCK5,
RBM25, CC2D2A, SERPINE1, MAS1, FASTKD1, CYP21A2, SPATA4, FAS, TMBIM6, COPG2, PBX1, UIMC1, ZGLP1, EPS15L1, STARD4, ATN1, TBC1D16, IKZF4, ST13, BHLHE41, HOXC10, UXS1, OSR2, QARS1, RBM38,
EYA4, RFC1, CAP1, KSR2, RAPH1, IVD, ATP6V0E2, EIF2A, MEIS1, E2F2, NIM1K, LMBRD2, HYKK, ATP6V1A, RPL9, IGF2BP3, PDE7B, RPL7, RPL7A, HEATR6, PHF21A, IGBP1, HPS3, EIF2S3, PRODH,
PCGF2, ERP29, ZNF23, MARF1, REC8, GLUL, OR4D5, RPS3, IFT88, NCAM1, TTC21A, AZIN1, MAP3K14, IMPACT, PRRC2C, DNAJA1, SELENOT, GYG1, ABHD18, MPST, TUG1, ODAD1, SYT2, DHODH, SIN3A,
DAAM1, OSGIN1, HNRNPDL, CDIN1, GAN, NPM1, SNX1, FOSB, PITPNC1, DDX6, HAUS1, TAC4, MAP3K1, RACK1, BIRC2
